Gene set: Thymus Generates Γδ Lin28B-Dependent GSE128163 2
Species: Homo sapiens
Database: Enrichr library RNAseq Automatic GEO Signatures Human
Study: GSE128163
Set type: genes differentially expressed between conditions of a GEO RNA-seq study

Up-regulated or higher (250):
ULK2, ZNF10, NR4A2, RGS2, NPAS2, C17orf107, TXNIP, QPCT, TNFRSF14, EIF4A2, PTK2, JAM3, NFKB2, CXCR6, ABCB1, PDK1, MYO7A, CLK1, JUNB, MYLIP, IRAK2, DEDD2, ARMCX3, SERPINB9, HSPE1,
ARMCX4, TAF1D, CLEC2B, CPEB2, ALDOC, DCHS1, IRF4, IL6ST, HSPA1A, ZBTB43, IRGQ, ARHGAP31, RAB30, MEOX1, ZFP36, KCNMB4, ZDBF2, SFT2D3, DPF3, GNG4, TLE1, DHRS3, ATOSA, NLRP1, NAMPT,
CD40LG, EPSTI1, CYTIP, PIM2, ACVR1B, SCARB2, ZNF331, FKBP4, GBP2, ATP9A, TNFRSF13C, RBM38, ID3, CFL2, MXD1, HOXB3, SELENON, IL7R, FGD6, JMY, STAT1, SAT1, ZMYM5, NFKBIA, EPHA4,
XXBAC-BPG181B23.6, ISG15, HSPA1B, LGMN, HSPH1, GAD1, PER1, TNFRSF25, TCP11L2, KLHL6, PLCXD2, NR4A1, CRTAM, HOXB2, FEM1C, MX1, RETREG1, HLA-B, DAB1, FAM13A, CTLA4, LDLR, SLC2A3, TMIGD2, RPL39,
PLAG1, KLHL24, HLA-E, CCR4, KDM5B, CD27, P2RY1, OAS1, HSPA5, FCGRT, PTCH1, LRRC2, AOAH, NR4A3, BTG2, HLA-A, CSRNP1, LAX1, DZIP3, TOX2, MTND4P24, ZNF154, ZNF516, EPHX2, GPR55,
LAPTM5, KLF10, ITPRIP, ERO1B, ZC3H12A, JUN, FOXO1, SORL1, TFPI2, MCAM, PLK2, KCNQ3, RAP1GAP, CREB3L3, TRIM69, PFKFB3, ITM2A, GPR183, SELENOP, ADGRG6, TPST1, TCAF2P1, LMBR1L, FLT1, KCTD12,
HSPD1, DUSP2, HOOK1, GEM, SKIL, PRKD3, TRGV10, PLIN2, RGS1, HSP90AA1, RHOB, MOXD1, SPINT2, HPGDS, SARAF, DDIT4, DNAJB1, ARG2, IFI44L, ZNF354B, DOK2, S1PR1, MAN1C1, LBH, STAT3,
CLEC2D, CHORDC1, B2M, IL21R, TSC22D3, STK17A, DNAJB6, STAT5A, CREM, ZFAND2A, UBE2H, ENC1, NFKBIZ, SESN1, PRDM8, ZCCHC12, LDB2, GOLGA2P7, GFOD1, STAT2, CEMIP2, CCR9, PTPRU, NINJ1, ZBTB16,
SYTL2, HLA-C, EMP3, CALCRL, ATF7IP2, LRRC8B, TNFRSF9, GZMM, BTN3A1, SLAMF6, LY9, TAGAP, IGF2BP2, NAP1L3, AREG, TSPYL2, CCR7, JAML, SARDH, NRIP3, PIK3IP1, HBP1, RASGRP3, SCML1, TOB1,
ABCG1, DPPA4, CNN2, SOX13, ABCA1, IFRD1, KDM7A, GPCPD1, TAMALIN, SCML4, ZNF831, PEG3, DDIT3, GADD45B, GIMAP4, NEU1, ATP6V0A1, MPP7, CD83, CH507-42P11.8, DNAJA4, ABLIM1, STAMBPL1, RGPD6, YPEL2

Down-regulated or lower (250):
AC013461.1, ADA, ADAMTS1, ADGRB2, ADGRG1, AEBP1, AEN, ARHGAP11A, ARPP21, ASPM, ATAD2, ATAD3A, ATAD5, BAHCC1, BAX, BCL2, BRCA1, BRCA2, BRI3BP, BUB1, BUB1B, CA6, CAD, CBFA2T3, CCNF,
CD1E, CD79A, CD8B, CD99, CDCA2, CDK6, CDKN2A, CDKN2B, CDT1, CENPE, CENPF, CENPM, CENPU, CEP128, CEP70, CHAF1A, CHAMP1, CIP2A, CISH, CIT, CKAP2L, CKAP5, CLSPN, CMAHP, CPPED1,
CTTNBP2, DDB2, DDX11, DDX39A, DEK, DENND10, DHCR24, DHFR, DIAPH3, DISP3, DNAAF5, DNAJC9, DNMT1, DNTT, DPP4, DPYSL2, DTL, DTX1, DYNC2I2, E2F1, E2F2, E2F7, EGLN3, EPB41L2, EPHB1,
ERCC6L, ESYT3, ETS2, EXO1, FAM111B, FAM120A, FAM53B, FANCI, FASN, FDXR, FEN1, FIGNL1, FKBP5, FOXM1, GAB2, GALNT2, GNPTAB, GSTP1, H2AC7, HASPIN, HCFC1, HELLS, HIRIP3, HIVEP3, HMGN5,
HNRNPAB, HRH2, ICMT, IGF2R, IGHV3-36, IL32, INCENP, INPP4B, IQGAP3, IRS1, JCHAIN, KAT2B, KATNAL1, KIF11, KIF15, KIF24, KIF4A, KIFC1, LAIR1, LIG1, LPCAT1, LZTS1, MAL, MAP1A, MAPKAPK3,
MAZ, MCM10, MCM2, MCM3, MCM4, MCM5, MCM6, MCM7, MCM8, MDFIC, MELK, MKI67, MPP1, MSI2, MTHFD1, MYBL1, MYBL2, MYO5C, MZB1, NDST3, NEIL3, NF2, NINL, NOTCH1, NOTCH3,
NSD2, NSG1, NT5DC2, NUCB2, OGN, OIP5, OPALIN, OR10R2, ORC1, OSBPL5, PA2G4, PALM2AKAP2, PCBP3, PCNA, PCNT, PDGFRB, PHF19, PKP4, PLCB1, PLK4, PLPP3, PLXND1, POLA1, POLA2, POLD1,
POLE, PRKDC, PRPS2, PSAP, PTGER2, PTP4A2, RABL6, RAD51, RAG1, RAG2, RDH10, RECQL4, REPIN1, RNF144A, RP11-145E5.5, RP11-382A20.3, RP11-404O13.4, RRM1, RUFY3, SAC3D1, SACS, SAP30L, SCN2A, SCN9A, SEPTIN8,
SH3TC1, SHCBP1, SKA3, SLC1A4, SLC27A4, SLC43A2, SLC43A3, SLC4A4, SLFN13, SMC1A, SMC2, SOCS2, SORT1, SPAG5, SPC25, SPRED2, SPTLC2, SRSF1, SYK, SYNE2, SYNE3, TACC3, TASP1, TFDP1, TFDP2,
THOP1, TICRR, TIMELESS, TJP2, TLR7, TNFRSF10B, TNRC6C, TOPBP1, TPX2, TRIM14, TSHR, TUBA1B, TUBG1, TYMS, UBASH3B, UCK2, UHRF1, UTP3, VANGL1, VIPR2, WARS1, WDHD1, WDR62, WDR76, ZNF367
